100nM BI2536 for 1hr and E2 for  GSE46856 mcf7:231
Homo sapiens, Enrichr library MCF7 Perturbations from GEO

Study: GSE46856
Set type: genes differentially expressed in MCF7 cells after a perturbation
Resource: http://www.ncbi.nlm.nih.gov/geo/

Up-regulated or higher (208):
POLR1G GGA2 FAM111B RRP9 CCDC85B TFF2 RAB3A SLC5A3 FKBP5 PMAIP1 RBM24 GPHN IRX2 ABHD3 EXO1 DACT3 CISH ARL6IP6 UHRF1 POLR2A ZNF280C KHDRBS3 SNAI1 CHST8 TARS3
VDR DDX10 HCK CA2 DYRK3 ALDOC ZCCHC24 NDUFAF4 TIMM8A IL4I1 NT5M IRS2 CHRNA5 DPYSL3 NANOS1 KHK TMEM52 LOC157562 MICB RFESD PDXP COQ10A RPP40 DSCC1 GMNN
LRP8 SLC7A5 ADAMTS9 MYBL1 PUS7 PAG1 METTL1 HEY2 GLS CHCHD7 ZSWIM6 PLIN5 HTR7 PUM3 PGR FKBP7 CSRP2 CDC25A UCK2 TMEM158 FAM161A NMT2 SERPINI1 PIGH BAIAP3
NOP56 ATP11A ORC6 PPIF STC2 FYN RHPN2 JAK2 PIM2 SGK3 NGFR ASNS RBM14 NOS1AP ZNF10 SLBP METTL8 IL17RB STXBP1 GREB1 POLR3G NXF1 LYAR CA12 CDH15
TIPARP TIAM1 NOC3L NXNL2 SLC2A8 RRS1 CDK5R1 KRT13 NHERF1 CHEK1 WDR3 SLC25A33 DEPTOR LRRFIP2 LOC729680 ZNF730 HES6 MCM10 ORC1 FMN1 SFXN2 TIGD3 CELSR2 RAPGEFL1 FABP5
HSPA12A C1orf226 USP31 WDCP TUBE1 DGKQ SERPINB9 ZNRF3 FOXC1 MAPRE2 SACS LONRF2 AREG MITF ADCY1 RHEBL1 KCNK6 SLC1A1 SMPD3 MPV17L2 PCYOX1L ARL6 TMEM164 TMEM120B HEXIM1
ZMYND19 EAF2 SORBS1 CXCL12 DTL FAM234B AMD1 NOP16 GADD45B RAB31 SGK1 SP4 PNP ARHGAP26 EIF5A2 CHAC2 BOP1 TFF1 HAUS8 ITPR1 DKC1 ELOVL4 SLC30A3 FANCE PKIB
SOCS1 FZD9 TENT5C IL20RB FKBP4 DDX21 CALCR NT5DC3 DNAH11 ADRB1 MBOAT1 SLC47A1 MAP6D1 KBTBD8 AMZ1 BMP6 QSOX2 AMIGO3 TPPP CDCA7 PPAT CDC42EP2 POGLUT1 NPY1R ERCC6L
SLC25A19 RRP12 JPH1 PSMC3IP RET ENDOD1 XBP1 SLC26A2

Down-regulated or lower (392):
ABCA1, ABCA12, ABCB4, ABCB7, ABCC2, ABHD8, ACAA2, ACP3, ACP6, ADAM2, ADAMTS18, ADCY5, ADGRG6, ADM, ADORA2B, ADRA2C, AFAP1L2, AHRR, AIFM2, AJUBA, AKR1C1, AKR1C3, AKR1C4, ALDH1A3, AMIGO2,
AMTN, ANG, ANK3, ANKRD35, ANXA1, APCDD1, APOBR, ARHGEF16, ARHGEF37, ARHGEF40, ATP6V0A4, ATP9A, B3GALT4, B3GNT5, B4GALNT1, BAK1, BATF, BCAR3, BCAS1, BCL3, BDKRB2, BIK, BLNK, BMF, BTG2,
C2CD2, C9orf152, CAB39L, CABLES1, CACNG6, CALHM2, CALML5, CAMK1D, CAMK2N1, CASP4, CAV1, CBLN3, CCDC102A, CCDC68, CCDC83, CCDC9B, CCNG2, CCR7, CDH18, CDK6, CDYL2, CFAP206, CFAP92, CFL1, CHRM1,
CLCF1, CLDN1, CLDN9, CLIP4, CLN3, CMAHP, CMPK2, CMTM3, COL4A2, COL9A3, CORO2A, CREB3L4, CSGALNACT1, CST6, CTF1, CYP1A1, CYP26A1, CYTOR, DAB2, DAPP1, DBP, DDIT4, DEPP1, DHRS3, DIRC3,
DISC1, DIXDC1, DKK1, DMRTA1, DNAJC22, DNM3, DOCK10, DOCK11, DRAM1, DTX3L, DUSP4, EDN2, EFNA1, EGLN3, ENTPD3, EPAS1, EPB41L4A, EPHX4, EPN3, EPS8L1, ERBB4, ERP27, ESR1, EVPLL, EYA2,
FAM149A, FAM174B, FAM32A, FAM47E, FBLIM1, FBN2, FBXO27, FBXO32, FGD3, FGF13, FILIP1L, FLRT3, FOXI1, FUNDC1, FZD2, GABARAPL1, GABBR2, GALNT6, GATA2, GDF15, GNA14, GPR39, GPR87, GPRC5C, GRHL3,
GRM4, GTF2IRD1, HCAR1, HCAR3, HECW2, HES1, HEXIM2, HEY1, HMCN1, HOTAIR, HOXA7, HOXB13, HOXB6, HOXC6, HOXC9, HRCT1, HSBP1L1, HSD17B11, HTR1F, ID3, IFI27, IFI6, IFIT1, IFITM1, IFT140,
IGDCC3, IGFBP3, IGFBP5, IKBKE, IL1R1, IL27RA, INAVA, INPP4B, IRAG1, IRF9, IRX4, ITGB6, ITPKA, KAZALD1, KBTBD11, KCNJ3, KCNJ8, KCNK2, KCNN4, KHNYN, KIAA0513, KIAA1217, KLHDC9, KRABD3, KRT23,
KRT80, KYNU, LAD1, LHFPL2, LHX1, LIMCH1, LINC02875, LIPH, LITAF, LMBRD1, LMCD1, LNX1, LOC100129104, LOC100130111, LOC100133306, LOC100507507, LOC145837, LOC283070, LOC284561, LOC374443, LPIN3, LRFN2, LXN, LY6D, LY6S-AS1,
LYN, LYPD3, LYSMD1, MAB21L4, MAGED4B, MALL, MAOA, MESP1, MET, METTL18, MIR205HG, MPZL2, MPZL3, MRAS, MRPL23-AS1, MSX2P1, MX1, MYADM, MYO1B, NAGPA, NCF2, NDRG1, NDST1, NECTIN4, NEIL1,
NICN1, NLRX1, NOSTRIN, NRAD1, NTN4, NUDT17, NUPR1, OAS1, OASL, P2RY6, P3H2, PACSIN1, PALM, PALM3, PARP14, PARP8, PARP9, PBX2, PDGFC, PDK2, PHLDA3, PIGB, PKN3, PLA2G10, PLAAT2,
PLAC8, PLEK2, PLEKHA2, PLEKHA4, PLEKHA6, PLEKHG1, PMEPA1, PPARG, PPFIBP2, PPP1R3C, PRKCH, PRR15L, PRSS22, PRSS27, PRSS8, PSCA, PTGER4, PWWP2B, RAB27B, RAB3D, RARG, RASD1, RASSF2, RBL2, RFX5,
RGL1, RIN3, RIPOR3, RND1, RNF144B, RNF208, RNF43, RPGRIP1, RPH3AL, RPRM, S1PR2, S1PR3, SACK1E, SALL2, SALL4, SAMD11, SAMD13, SCHIP1, SCNN1A, SECTM1, SEMA5A, SGCG, SH2D4A, SIDT1, SLC16A14,
SLC16A3, SLC16A5, SLC29A3, SLC2A10, SLC31A2, SLC6A14, SLITRK6, SNX33, SORL1, SPDEF, SPRY1, ST6GAL1, ST8SIA4, STON1, STRA6, SULF1, SYNPO2, SYTL2, TCF7L1, TCP11L2, TFPI, TGFB2, TGFB3, TGFBI, TGM1,
THBD, TIMP3, TMBIM1, TMEM105, TMEM121, TMEM139, TMEM150C, TMEM45B, TMPRSS2, TNFAIP2, TNFRSF1A, TNFSF10, TNS3, TNS4, TOMM40L, TP53INP1, TRERF1, TRIB3, TRIL, TRIM16L, TRIM2, TRIM47, TRIP6, TSC22D3, UGT1A6,
UGT1A8, VAT1L, VEGFC, VGLL1, VIPR1, VPS37D, WNT11, WNT3, XYLT2, YPEL3, ZFP36L1, ZHX2, ZMYND8, ZNF444, ZNF469, ZNF750, ZNF827
